Organism: Mus musculus (genes given as human orthologs)
Source: ChEA3 benchmark signatures
Content: genes that go up after a single transcription factor is knocked out, knocked down or overexpressed (GEO study)

Genes (130):
- GYG1 (glycogenin 1)
- MREG (melanoregulin)
- VAPA (VAMP associated protein A)
- HSPA5 (heat shock protein family A (Hsp70) member 5)
- S100A8 (S100 calcium binding protein A8)
- PAN3 (poly(A) specific ribonuclease subunit PAN3)
- ACTR2 (actin related protein 2)
- MYL12B (myosin light chain 12B)
- HSD11B1 (hydroxysteroid 11-beta dehydrogenase 1)
- KDELR2 (KDEL endoplasmic reticulum protein retention receptor 2)
- RSL24D1 (ribosomal L24 domain containing 1)
- TMSB4X (thymosin beta 4 X-linked)
- SOD1 (superoxide dismutase 1)
- BRD9 (bromodomain containing 9)
- RAB7A (RAB7A, member RAS oncogene family)
- ELANE (elastase, neutrophil expressed)
- FAM107B (family with sequence similarity 107 member B)
- CBX3 (chromobox 3)
- LBR (lamin B receptor)
- GSR (glutathione-disulfide reductase)
- IDH1 (isocitrate dehydrogenase (NADP(+)) 1)
- RPL34 (ribosomal protein L34)
- PGAM1 (phosphoglycerate mutase 1)
- PTGES3 (prostaglandin E synthase 3)
- MPO (myeloperoxidase)
- RPL10 (ribosomal protein L10)
- EWSR1 (EWS RNA binding protein 1)
- CD69 (CD69 molecule)
- CCNG1 (cyclin G1)
- SRGN (serglycin)
- HSDL2 (hydroxysteroid dehydrogenase like 2)
- RPL7A (ribosomal protein L7a)
- RPLP1 (ribosomal protein lateral stalk subunit P1)
- SLC25A24 (solute carrier family 25 member 24)
- ATP6V0E1 (ATPase H+ transporting V0 subunit e1)
- OSBPL8 (oxysterol binding protein like 8)
- STMN1 (stathmin 1)
- ASAH1 (N-acylsphingosine amidohydrolase 1)
- CLEC4D (C-type lectin domain family 4 member D)
- AP3S1 (adaptor related protein complex 3 subunit sigma 1)
- FRRS1 (ferric chelate reductase 1)
- MORF4L1 (mortality factor 4 like 1)
- DSTN (destrin, actin depolymerizing factor)
- NUDCD2 (NudC domain containing 2)
- SLC38A1 (solute carrier family 38 member 1)
- RPS15A (ribosomal protein S15a)
- DUSP1 (dual specificity phosphatase 1)
- RPS5 (ribosomal protein S5)
- CCNL1 (cyclin L1)
- LRATD2 (LRAT domain containing 2)
- S100A9 (S100 calcium binding protein A9)
- PMAIP1 (phorbol-12-myristate-13-acetate-induced protein 1)
- CSNK1A1 (casein kinase 1 alpha 1)
- MRFAP1 (Morf4 family associated protein 1)
- RPS23 (ribosomal protein S23)
- GLTP (glycolipid transfer protein)
- RPL39 (ribosomal protein L39)
- DBI (diazepam binding inhibitor, acyl-CoA binding protein)
- HNRNPK (heterogeneous nuclear ribonucleoprotein K)
- ETS2 (ETS proto-oncogene 2, transcription factor)
- KLF10 (KLF transcription factor 10)
- C5AR1 (complement C5a receptor 1)
- PTMA (prothymosin alpha)
- TPT1 (tumor protein, translationally-controlled 1)
- RPS25 (ribosomal protein S25)
- NPM1 (nucleophosmin 1)
- ARHGAP11A (Rho GTPase activating protein 11A)
- RRM2 (ribonucleotide reductase regulatory subunit M2)
- API5 (apoptosis inhibitor 5)
- VDAC1 (voltage dependent anion channel 1)
- RAB32 (RAB32, member RAS oncogene family)
- TMEM170B (transmembrane protein 170B)
- RPS12 (ribosomal protein S12)
- JUN (Jun proto-oncogene, AP-1 transcription factor subunit)
- P4HB (prolyl 4-hydroxylase subunit beta)
- SEPHS2 (selenophosphate synthetase 2)
- PPIA (peptidylprolyl isomerase A)
- SENP3 (SUMO specific peptidase 3)
- PDCD4 (programmed cell death 4)
- NHERF1 (NHERF family PDZ scaffold protein 1)
- RBM3 (RNA binding motif protein 3)
- RPS24 (ribosomal protein S24)
- EEF1B2 (eukaryotic translation elongation factor 1 beta 2)
- EEF1A1 (eukaryotic translation elongation factor 1 alpha 1)
- MS4A3 (membrane spanning 4-domains A3)
- CTSG (cathepsin G)
- CD53 (CD53 molecule)
- CSGALNACT2 (chondroitin sulfate N-acetylgalactosaminyltransferase 2)
- WSB1 (WD repeat and SOCS box containing 1)
- ELOVL5 (ELOVL fatty acid elongase 5)
- SGMS2 (sphingomyelin synthase 2)
- YBX3 (Y-box binding protein 3)
- CXCL2 (C-X-C motif chemokine ligand 2)
- PPP1CB (protein phosphatase 1 catalytic subunit beta)
- ORM1 (orosomucoid 1)
- RACK1 (receptor for activated C kinase 1)
- RPL27A (ribosomal protein L27a)
- PPP1R12A (protein phosphatase 1 regulatory subunit 12A)
- LARP4B (La ribonucleoprotein 4B)
- TFDP1 (transcription factor Dp-1)
- FTH1 (ferritin heavy chain 1)
- YWHAZ (tyrosine 3-monooxygenase/tryptophan 5-monooxygenase activation protein zeta)
- RASGEF1B (RasGEF domain family member 1B)
- RPS17 (ribosomal protein S17)
- NAP1L1 (nucleosome assembly protein 1 like 1)
- GNB1 (G protein subunit beta 1)
- INSIG1 (insulin induced gene 1)
- FOS (Fos proto-oncogene, AP-1 transcription factor subunit)
- ALKBH5 (alkB homolog 5, RNA demethylase)
- CFL1 (cofilin 1)
- RAB1A (RAB1A, member RAS oncogene family)
- PDCL (phosducin like)
- CD24 (CD24 molecule)
- RPL27 (ribosomal protein L27)
- YWHAE (tyrosine 3-monooxygenase/tryptophan 5-monooxygenase activation protein epsilon)
- SDCBP (syndecan binding protein)
- NFKBIA (NFKB inhibitor alpha)
- SEC61G (SEC61 translocon subunit gamma)
- SUMO1 (small ubiquitin like modifier 1)
- ZRANB2 (zinc finger RANBP2-type containing 2)
- MAT2A (methionine adenosyltransferase 2A)
- EIF3E (eukaryotic translation initiation factor 3 subunit E)
- PGK1 (phosphoglycerate kinase 1)
- TMED2 (transmembrane p24 trafficking protein 2)
- ERO1A (endoplasmic reticulum oxidoreductase 1 alpha)
- FBXW11 (F-box and WD repeat domain containing 11)
- ACTB (actin beta)
- RBMS1 (RNA binding motif single stranded interacting protein 1)
- SSR3 (signal sequence receptor subunit 3)
- THBS1 (thrombospondin 1)

Experiment: MECOM KO MOUSE GSE11557 CREEDSID GENE 581 UP
